Organism: Mus musculus
Source: Enrichr library RummaGEO DrugPerturbations 2025
Set type: genes differentially expressed after treatment with a drug or compound
Resource: https://rummageo.com/

Up-regulated or higher (1333):
2900026A02Rik, A4galt, Aacs, Abcf1, Abcf2, Abcg2, Abhd12, Abhd16b, Abhd17c, Abhd2, Ablim1, Abtb1, Acbd6, Acd, Acer3, Acot6, Acot9, Acox1, Actn2, Actr10, Actr1a, Actr1b, Adck5, Adcy2, Adpgk,
Adprh, Adprs, Adrb2, Adrm1, Aebp1, Aebp2, Agap3, Aggf1, Agrp, Ahnak, Ahnak2, Ahsg, Aif1l, Akain1, Akap11, Akap13, Akap7, Akirin2, Akr1a1, Akt1s1, Akt2, Alb, Aldh2, Aldh3a1, Alkbh3,
Ampd3, Anapc11, Anapc2, Anapc5, Anapc7, Ankdd1a, Ankra2, Ankrd1, Ankrd55, Ano10, Ano6, Anp32b, Anxa11, Anxa13, Anxa4, Anxa7, Aopep, Ap1g2, Ap1m1, Ap1s3, Ap2a1, Ap2a2, Ap2m1, Ap3b1, Ap4s1,
Apbb1, Apoa1, Apoa2, Apoc1, App, Arf5, Arf6, Arfgap3, Arhgap36, Arhgap44, Arhgdia, Arhgef37, Arid5a, Arl2bp, Arl4a, Arl6ip4, Arl6ip5, Arl8a, Armc10, Armc5, Armh4, Arpc2, Arpp19, Arpp21, Arrdc3,
Art5, Asap2, Asb11, Asb5, Asb6, Ash2l, Asl, Aspscr1, Ass1, Astn2, Atf3, Atf6, Atg13, Atg4a, Atg7, Atn1, Atosb, Atp13a4, Atp5mg, Atp6ap2, Atp6v0b, Atp6v0c, Atp6v0d1, Atp6v0d2, Atp6v0e,
Atp6v1a, Atp6v1c1, Atp6v1d, Atp6v1e1, Atp6v1f, Atp6v1h, Atp9a, Atp9b, Atrnl1, Atxn10, Avpi1, B4galt5, B9d2, Babam2, Bag1, Bag3, Bag6, Baiap2, Bbc3, Bbln, Bcap31, Bcas3, Bcat2, Bcl11b, Bcl7b,
Bcl7c, Bin3, Bloc1s1, Bloc1s4, Bltp3b, Bod1, Bop1, Borcs6, Borcs8, Brat1, Brf1, Brms1, Btf3, Btf3l4, Btg2, Bub3, Ca4, Cabin1, Cacnb1, Cacng1, Cacng4, Camk2b, Camk2d, Camk2n2, Camta1,
Capn1, Capn11, Capn2, Capns1, Card19, Carns1, Casc3, Cast, Cc2d1b, Ccdc107, Ccdc12, Ccdc124, Ccdc136, Ccdc141, Ccdc181, Ccdc192, Ccdc59, Ccdc97, Ccn1, Ccn2, Ccndbp1, Cd101, Cd28, Cd320, Cd55,
Cd63, Cd82, Cdc42se1, Cdk2ap1, Cdk2ap2, Cdk9, Cdkn1a, Cdpf1, Cebpb, Cenpb, Cep170b, Cers6, Cfap157, Cfap36, Cfap410, Cfl2, Chchd2, Chchd7, Cherp, Chmp1a, Chmp2a, Chmp3, Chmp4b, Chp1, Chpf,
Chrac1, Chrna1, Chrna9, Chrnb1, Chrnd, Chrne, Chrng, Cidea, Cilp, Cirbp, Clca1, Cldn2, Clic4, Cln6, Clta, Cltb, Cmas, Cnksr1, Coasy, Cobl, Cog1, Col7a1, Col8a2, Copa, Coprs,
Cops6, Cops9, Copz2, Coq8b, Coro2a, Cox14, Cox17, Cox19, Cox6a1, Cox8a, Cpe, Cplx1, Cpne2, Cpne9, Cps1, Creb3, Crip2, Crip3, Crlf2, Crnkl1, Csnk1g2, Csnk1g3, Cst6, Cstb, Ctdp1,
Ctsa, Ctsz, Cttn, Ctu2, Ctxn3, Cyb5a, Cyb5r1, Cyb5r2, Cyb5r3, Cyld, Cystm1, Cytip, Cyth2, Dapk1, Dapk2, Dapk3, Dbh, Dbi, Dbnl, Dcaf15, Dctn1, Dctn2, Ddb1, Ddc, Ddrgk1,
Ddt, Ddx27, Ddx54, Dedd, Depp1, Derl1, Des, Dgat1, Dguok, Dhps, Dhrs9, Dhx34, Diaph1, Dlg5, Dlk2, Dmpk, Dnaaf19, Dnajb11, Dnajb4, Dnajb6, Dnajc18, Dnali1, Dnase2a, Dnm2, Dntt,
Dnttip1, Dock7, Dock8, Gpt, Dpep1, Dpep2, Dspp, Dtx2, Dus3l, Dusp18, Dusp2, Dusp4, Dvl1, Dvl3, Dxo, Dync1i2, Dync2i1, Dync2i2, Dynlrb1, Dysf, E2f8, Rho, Eda2r, Edf1, Egf,
Egln3, Eid1, Eid2, Eif1b, Eif2b4, Eif3b, Eif3d, Eif3g, Eif3l, Eif5a, Eif6, Elac2, Elob, Elovl3, Emc3, Emc6, Emd, Emp2, Enkur, Ensa, Epn1, Eprs1, Eps8l2, Erbb2, Erbin,
Ercc1, Ergic3, Ern1, Errfi1, Espn, Espnl, Esyt1, Etv5, Evi2a, Exosc4, Exosc5, Extl1, Ezr, Faap20, Fam13a, Fam174a, Fam174c, Fam234a, Fam3d, Fau, Fbrs, Fbxl13, Fbxl15, Fbxl16, Fbxo24,
Fbxo30, Fdx2, Fgf13, Fgfr1, Fggy, Fhip1a, Fhl2, Fis1, Fkbp2, Fkbp8, Flii, Flnc, Flot1, Flot2, Flywch1, Fndc10, Fntb, Folh1, Fosl1, Foxp4, Frem2, Frg1, Fst, Fth1, Fto,
Fxyd1, Fxyd6, Gabarap, Gadd45a, Galk2, Galns, Galnt7, Gas6, Gc, Gdi1, Gdi2, Gdnf, Gemin7, Get4, Gga2, Gins2, Gja3, Glis1, Glul, Gna11, Gna13, Gnb3, Gnl1, Gnl2, Golm2,
Gorasp2, Gpatch3, Gpn2, Gpr160, Gpr27, Gpr63, Gprasp3, Gprc5b, Gpx1, Gpx4, Gramd1b, Gramd2b, Grhl1, Grhl3, Gria2, Grina, Gse1, Gsn, Gtpbp6, Guk1, H1f0, H1f10, H1f8, H2ac1, H2ac19,
H2ac20, H3-3B, H3c13, Hcfc1r1, Hdac4, Hdgfl2, Hephl1, Herpud2, Hes1, Hes6, Hexa, Hgs, Hivep3, Hmces, Hmgn1, Hmgn2, Hoga1, Cpd, Hpgd, Hprt1, Hsd17b10, Hsd17b8, Hsf2, Hsf2bp, Hsf4,
Hsp90ab1, Hspa1a, Hspa1l, Hspa2, Hspb1, Hspb7, Hspb8, Hspbap1, Icam5, Ier2, Ier5, Iffo1, Ift122, Ift57, Igdcc4, Igflr1, Ik, Il11ra1, Il18r1, Il20rb, Il22ra1, Il22ra2, Inafm1, Inf2, Ino80,
Ino80c, Inpp4b, Insyn2b, Ints4, Ipo4, Iqank1, Irak2, Irf2bpl, Itga7, Itga9, Itgb1, Jsrp1, Jtb, Jun, Junb, Jund, Jup, Kank1, Kars1, Kat2b, Katnal2, Kcne5, Kcnn3, Kcnq4, Kcnq5,
Kctd2, KIAA1217, Kidins220, Kif24, Kif5b, Klf5, Klhdc1, Klhdc2, Klhdc7a, Klhdc8a, Klhl13, Klhl40, Klhl41, Krt18, Krt8, Krt80, Lama2, Lamc1, Lamp1, Lancl1, Ldlrad3, Ldlrap1, Leprotl1, Lgals3, Lgmn,
Lingo1, Tbx1, Llgl1, Lman1l, Lmcd1, Lmna, Lmo7, Lmod2, Lnpep, LOC728392, Lrp11, Lrrc30, Lrrc47, Lrrc8b, Lrrfip2, Lrrn1, Lsm4, Lsm7, Ltbp1, Lypla2, Fez1, Lzts3, Mab21l3, Macf1, Macrod1,
Maea, Maff, Maged2, Manbal, Map1a, Map1b, Map1lc3a, Map1s, Map2k3, Map3k20, Map3k9, Map4, Mapkapk3, Mapre2, Mapre3, Marchf2, Marveld2, Mast2, Matcap1, Mbl2, Mboat7, Mcl1, Mcrip1, Mdm2, Me2,
Med15, Med16, Med9, Mef2c, Mepce, Mettl21a, Mgat4b, Micall1, Micu1, Micu2, Mid2, Mideas, Midn, Mif, Mindy1, Mknk2, Mkrn1, Mlip, Mocos, Mogat1, Mpg, Mpv17l2, Mri1, Mrpl20, Mrpl33,
Mrpl43, Mrpl52, Mrpl57, Mrps34, Msln, Msto1, Mt3, Mtnr1b, Mtus2, Muc15, Mustn1, Mvp, Mxra8, Mycbp2, Myf6, Myh10, Myh7b, Myh8, Myl4, Myl6b, Mymk, Mymx, Myo18a, Myo18b, Myo1a,
Myo5a, Myo9a, Myoc, Myod1, Myog, Myom3, Myoz2, Mypn, Nab2, Nans, Napa, Napb, Nav2, Ncam1, Ncbp1, Ncdn, Nckap1, Ncmap, Ncs1, Drg1, Ndrg2, Ndufa7, Nedd8, Nemf, Nenf,
Nfatc2, Nfe2l1, Nfix, Nfkb2, Nfkbia, Nfkbib, Nfkbil1, Nhsl3, Ninj1, Nkx3-1, Nlrc3, Nlrc4, Nme4, Noc4l, Nol3, Nol6, Nono, Nop53, Nosip, Nphs1, Nploc4, Nppb, Tec, Nras, Nrbp1,
Nrcam, Nrip3, Nsmce3, Nt5c, Nt5c2, Nt5dc1, Nucb1, Nudt14, Nudt16, Nup93, Nxn, Oaz1, Olig3, Opn1mw, Opn1sw, Opn4, Orai1, Orai2, Osbpl3, Osbpl5, Ost4, Otud1, Otulin, Oxtr, Pa2g4,
Pabpn1, Pacrg, Pacsin3, Paf1, Pak1ip1, Pals2, Pam16, Paqr8, Parp3, Patj, Paxx, Pbxip1, Pcbd2, Pcbp1, Pcbp4, Pcgf3, Pcnx4, Pdap1, Pdcd5, Pdcd6, Pdcd6ip, Pdcl3, Pdgfra, Pdk3, Pdk4,
Pdlim3, Pdpk1, Pebp1, Pef1, Peg10, Perp, Pex14, Pex39, Pfdn2, Pfdn5, Pgd, Pgm5, Pgrmc2, Phc2, Pheta1, Phlda1, Phlda3, Phldb1, Pi4k2a, Pi4k2b, Pias4, Pierce1, Pigx, Pkig, Pkn1,
Plcd1, Plcd3, Pld1, Pld3, Plekha1, Plekha5, Plekhb1, Plekhh1, Plekhh2, Plekhj1, Plekhm1, Plekho1, Plp1, Plp2, Plpp1, Pmm1, Pnmt, Pnrc1, Polr1d, Polr2f, Polr2j, Polr3gl, Pomgnt1, Pomp, Pon2,
Popdc3, Ppfia4, Ppfibp1, Ppfibp2, Ppme1, Ppp1ca, Ppp1r14b, Ppp1r15a, Ppp1r16a, Ppp1r37, Ppp2ca, Ppp2r1a, Prelid3a, Mbp, Prkcq, Prmt1, Prpf6, Prr12, Prr29, Prr32, Prune1, Prune2, Psd, Psmb1, Psmb3,
Psmb4, Psmc1, Psmc2, Psmc3, Psmc4, Psmc5, Psmd11, Psmd12, Psmd13, Psmd3, Psmd4, Psmd6, Psmd8, Psmg4, Pstpip2, Tep1, Ptpn2, Ptpn23, Ptprq, Pttg1ip, Puf60, Qsox1, R3hdm4, Rab11b, Rab11fip5,
Rab13, Rab15, Rab1b, Rab2a, Rab31, Rab35, Rab3gap1, Rab3gap2, Rab40b, Rab43, Rab5a, Rab5if, Rabac1, Rabep2, Rae1, Raf1, Ralbp1, Ranbp10, Rap1a, Rap1gap2, Rapgef1, Raph1, Rasa3, Rasd1, Rassf7,
Rbbp4, Rbck1, Rbm4, Rbm42, Rbm47, Rbm8a, Rccd1, Rdh12, Reep5, Rex1bd, Rexo2, Rfx2, Rfx7, Rgcc, Rgs7, Rhbdf1, Rhbdl2, Rhoc, Rhpn2, Ric8a, Rilp, Rimkla, Rin1, Ripply1, Rlim,
Rnase4, Rnasek, Rnf10, Rnf115, Zfp36, Rnf145, Rnf166, Rnf207, Rnf25, Rnf40, Rnh1, Rnpepl1, Rogdi, Romo1, Rpl10, Rpl10a, Rpl13, Rpl13a, Rpl14, Rpl17, Rpl18, Rpl18a, Rpl19, Rpl21, Rpl22,
Rpl23, Rpl23a, Rpl24, Rpl27, Rpl27a, Rpl28, Rpl29, Rpl31, Rpl34, Rpl35, Rpl35a, Rpl36a, Rpl37a, Rpl38, Rpl39, Rpl41, Rpl7a, Rplp0, Rplp1, Rplp2, Rps10, Rps11, Rps13, Rps14, Rps15,
Rps16, Rps19, Rps20, Rps21, Rps23, Rps25, Rps26, Rps27a, Rps27l, Rps28, Rps29, Rps3a1, Rps5, Rps6, Rps6kb2, Rps9, Rrad, Rras, Rrp1, Rrp36, Rtca, Rtf2, Rundc3a, Runx1, S100a1,
S100a13, S100a3, S100a4, S100a6, Sack1g, Sack1h, Sap30, Sap30bp, Sar1a, Sart1, Saysd1, Sbds, Sbk2, Sbk3, Scaf1, Scand1, Sccpdh, Scel, Scn3a, Sctr, Scx, Sdc4, Sde2, Sec11c, Sec23b,
Secisbp2, Selenok, Selenos, Sema4b, Septin11, Septin5, SERF1B, Serinc2, Serinc5, Sertad1, Sertad3, Sesn3, Sf3b2, Sf3b5, Sf3b6, Sgms2, Sgta, Sh2b2, Sh2d4a, Sh3d19, Sh3pxd2a, Sh3pxd2b, Shb, Shc4, Shisa4,
Shisal1, Shroom3, Sik1, Six6, Skic2, Slc12a4, Dda1, Slc23a3, Slc25a38, Slc25a48, Slc26a1, Slc2a1, Slc2a6, Slc35e4, Slc35f5, Slc37a1, Slc37a2, Slc43a2, Slc44a1, Slc48a1, Slc49a3, Slc4a3, Slc52a2, Slc66a2, Slc8a3,
Slc9a9, Slc9b2, Slf1, Slit3, Sln, Slx9, Smad9, Smim19, Smim33, Smpx, Smtnl1, Snai3, Snapin, Snd1, Snrpa, Snrpg, Snx7, Snx8, Socs6, Sorbs1, Sorbs3, Sox11, Sox9, Spata21, Spata24,
Spata31f3, Spcs1, Spcs2, Spire1, Spock2, Sprtn, Sqstm1, Add1, Srgap3, Srp14, Srp9, Srpk3, Sstr2, Ssu72, St6galnac4, Stat5a, Stau1, Stk11ip, Stk36, Stmp1, Stom, Strada, Stx11, Stx18, Sugt1,
Supt6, Surf4, Svbp, Swi5, Sycp2l, Syf2, Sync, Syngr2, Syvn1, Tafa5, Tal2, Tarbp2, Tax1bp1, Tbc1d10b, Tbc1d17, Tbc1d20, Tbc1d31, Tbc1d8, Tbca, Tbcb, Tbcc, Tcp11l2, Tcta, Tdrd9, Tead4,
Tekt5, Terf2ip, Tesk1, Tex264, Tex28, Th, Thnsl2, Tiam2, Timm10, Timm10b, Tjap1, Tjp3, Tln1, Tlnrd1, Tlr2, Tlr4, Tmbim1, Tmbim4, Tmco4, Tmco6, Tmed10, Tmed9, Tmem120a, Tmem134, Tmem151a,
Tmem158, Tmem176b, Tmem19, Tmem192, Tmem202, Tmem205, Tmem229b, Tmem252, Tmem256, Tmem38b, Tmem43, Tmem50a, Tmem52, Tmem53, Tmem62, Tmem63b, Tmt1b, Tmx4, Tnfaip8l3, Tnnc1, Tnni1, Tnnt1, Tnnt2, Tns3, Tom1,
Tom1l2, Tomm20, Tomm34, Tomm6, Tor3a, TP53BP2, TP63, Tpbgl, Tpd52l1, Tpd52l2, Tpgs1, Tppp2, Trafd1, Trappc6a, Trim11, Trim47, Trim63, Trim8, Trir, Trmt112, Trp73, Trpm2, Tsacc, Tsc22d1, Tsc22d3,
Tsc22d4, Tsg101, Tspan5, Tspan8, Tspo, Ttc33, Ttc39c, Ttc9, Ttr, Tubb6, Tulp3, Txn1, Tysnd1, Uap1l1, Ubald1, Ubap2, Ube2e2, Ube2g2, Ube2m, Ube2s, Ube2z, Ubtd1, Ubxn11, Ubxn4, Ubxn6,
Uchl1, Uck2, Ucp1, Ucp2, Ufc1, Ufd1, Ufsp1, Uggt1, Upk1b, Urgcp, Use1, Usf2, Usp11, Usp13, Usp14, Usp20, Usp28, Usp5, Usp50, Utp11, Vac14, Vamp2, Vapb, Vars1, Vcf1,
Vdr, Vezt, Vma21, Vmac, Vps26c, Vps37c, Vps37d, Vps51, Vps53, Wdr13, Wdr31, Wdr44, Wdr47, Wipf3, Wrnip1, Wsb2, Wwp2, Xbp1, Xirp1, Xpo5, Yap1, Yipf3, Yjefn3, Ypel1, Ypel3,
Ypel5, Yrdc, Ywhaz, Zbtb17, Zbtb22, Zbtb42, Zbtb7a, Zbtb9, Zc2hc1a, Zc3h12d, Zdhhc1, Zdhhc12, Zdhhc13, Zdhhc14, Zdhhc18, Zdhhc23, Zdhhc4, Zfp318, Zfp346, Zfp385c, Zfp579, Zfp593, Zfp622, Zfp641, Zfp703,
Zfp771, ZNF248, Znhit2, Zranb1, Zrsr2, Sp2, Zswim4, Zxdc

Down-regulated or lower (1326):
4833439L19Rik Aars2 Abcb10 Abcb6 Abcb9 Abcc4 Abcd2 Abhd18 Abl2 Acaa2 Acad11 Acad8 Acadl Acadm Acadvl Acat1 Ace Aco2 Acot13 Acsf3 Actc1 Actg1 Actr3b Acvrl1 Adam10
Adam12 Adamts14 Adamts8 Adamts9 Adar Adck1 Adcy1 Adcy4 Adcy9 Adgra2 Adgrg6 Adgrl1 Adgrl2 Adi1 Adig Adipoq Adk Adra1d Adss1 Afdn Ahcyl2 Aifm1 Ak3 Akap1 Akap12
Akap5 Akirin1 Alad Alas1 Aldh18a1 Aldh1l2 Aldh5a1 Aldh7a1 Alg13 Alkbh5 Alkbh8 Alpl Amigo3 Angpt1 Angpt2 Angptl1 Ank2 Ankrd23 Ankrd28 Ankrd44 Anks1 Anln Ano1 Anp32a Anxa3
Apln Appl1 Aqp1 Aqp4 Aqp7 Arap3 Arfgef1 Arhgap19 Arhgap28 Arhgap31 Arhgap32 Arhgap5 Arhgef15 Arhgef3 Arhgef6 Arhgef7 Arhgef9 Arl3 Arl6ip6 Arsi Asb14 Asb18 Aspa Aspm Atp10a
Atp1b1 Atp2b4 Atp5f1a Atp5f1b Atp5f1c Atp5mc1 Atp8a1 Atpaf1 Aurka Aurkb Bace2 Bcl11b Bcl2 Bcl6b Bcs1l Bdh1 Blnk Bltp2 Bmi1 Bpgm Bpnt2 Bst2 Btbd3 Btc Btnl9
C1galt1 C1qtnf3 C2cd2 Ca2 Ca8 Cacna1c Cacna1d Cacna2d1 Cacna2d4 Cacng5 Calcr Cald1 Calm1 Calm2 Calm3 Camk2g Camkk2 Capn3 Capn6 Capza2 Card10 Carnmt1 Casp7 Casp8 Cav1
Cav2 Cavin2 Cbfb Cby1 Cc2d2a Ccdc146 Ccdc157 Ccdc28b Ccdc33 Ccdc50 Ccdc6 Ccdc85c Ccdc9b Ccnb1 Ccnd1 Ccnd2 Ccne2 Ccng1 Cd24a Cd27 Cd274 Cd300lg Cd38 Cd3e Cd6
Cd93 Cda Cdc20 Cdc25c Cdc42ep1 Cdc42ep3 Cdc6 Cdca2 Cdca7 Cdca8 Cdh23 Cdh4 Cdh5 Cdin1 Cdk1 Cdk17 Cdk18 Cdk19 Cdkl5 Cdon Cds1 Cebpg Celsr2 Cenpa Cenpf
Cep128 Cep83 Cept1 Cfap20dc Cfap54 Cfl1 Cflar Chac2 Chchd3 Chd2 Chd3 Chek2 Chn1 Chodl Chpt1 Chrna4 Chst15 Chst2 Cip2a Ckap2 Ckap2l Ckmt2 Clcn4 Clcn5 Cldn12
Cldnd1 Clec14a Clec1a Clip2 Clpb Clspn Cmss1 Cnep1r1 Cnksr2 Cnn2 Cnot7 Cntln Cntnap1 Col17a1 Col22a1 Col26a1 Col4a1 Col4a2 Col4a3 Col4a4 Col6a6 Colgalt2 Cop1 Coq9 Coro1c
Cpeb4 Cpox Cpt2 Crat Creb1 Crybg3 Cryzl1 Cs Ctbs Ctnnal1 Ctnnb1 Ctr9 Ctso Cul3 Cux2 Cuzd1 Cxadr Cxcl9 Cxcr4 Cyb5b Cyc1 CYP21A2 Cyp39a1 Cyp4b1 CYP4F22
Daam2 Dach2 Dact2 Dagla Dars2 Dbndd1 Dbx1 Dcbld1 Dchs1 Dcp2 Dcun1d2 Dcx Ddah1 Ddit3 Ddo Dele1 Dennd2b Dennd4b Dennd4c Depdc1a Depdc5 Depdc7 Det1 Dglucy Dhcr7
Cit Dhfr Dhodh Dicer1 Dipk1b Dipk2b Disp1 Dkc1 Dkk3 Dlat Dlg1 Dlg3 Dlg4 Dlk1 Dmac2 Dmac2l Dmxl1 Dnaaf10 Dnaaf9 Dnah8 Dnaja3 Dnajc13 Dnajc27 Dnajc28 Dnm3
Dnmt3a Dock1 Dock4 Dok4 Dpp9 Dpysl5 Dtx3l Dtx4 Duox1 Dus4l Dusp26 Dusp8 Dzip3 E2f6 Ebf2 Ebf4 Ech1 Echdc1 Eci1 Ecpas Ecscr Ect2 Eda Edn3 Ednrb
Efcab6 Efemp1 Efnb2 Efr3b Egflam Egln1 Ehd2 Ehhadh Eif2ak2 Eif3j1 Eif4b Elfn2 Elmo1 Elovl2 Elovl5 Elovl7 Emcn Emid1 Eng Enpp2 Enpp5 Entpd6 Epb41 Epb41l2 Epha4
Epha7 Ephx2 Epm2a Erap1 Ercc6l2 Erg Ermp1 Esam Esco2 Esm1 Espl1 Esr1 Esrrb Etfa Ethe1 Ets1 Etv4 Etv6 Evc Exd2 Exo1 Exoc3l Ext2 Faap100 Fabp3
Fam107b Fam120a Fam131a Fam149b Fam167a Fam184b Fam78a Fars2 Fat4 Fblim1 Fbln5 Fbxl5 Fbxl7 Fbxo45 Fchsd2 Fem1b Fermt2 Ferry3 Fgd4 Fgd5 Fgf6 Fgfbp1 Fgfr4 fh Filip1l
Fkbp4 Fli1 Flna Flnb Flt4 Fmnl1 Fmnl2 Fmnl3 Fndc5 Foxo4 Frat2 Frmd4a Frzb Fscn1 Fsd2 Fut1 G2e3 G3bp2 Gadd45b Galnt1 Galnt16 Galnt18 Galnt3 Gba2 Gcc2
Gdap1 Rgs16 Gdpd5 Gen1 Gfm2 Gfpt1 Gfpt2 Gfra1 Ggta1 Ghrl Gid4 Gimap1 Gimap4 Gimap8 Gipc3 Gja1 Gja5 Gjd3 Glrx Gls Gmnn Gnao1 Gnaz Gnb4 Gng11
Gng7 Gnpnat1 Gnptab Golph3 Gpcpd1 Gpd2 Gpr155 Gpr4 Gpt2 Greb1 Grk3 Grm1 Grm8 Grtp1 Gtf2i Gtpbp10 Gucy1a1 Gucy1b1 Guf1 Gxylt2 H1f4 H2az1 H6pd Hadha Has3
Hccs Hcn2 Heatr5b Heg1 Heph Herc6 Heyl Hibadh Hibch Hirip3 Hltf Hmcn1 Hmgn5 Hmmr Homer1 Homer2 Hook3 Hoxd4 Hsd11b1 Hsd17b4 Hsdl2 Hspa12a Hspa12b Hspd1 Htra1
Hus1 Ica1 Icam2 Idh3a Idh3b Idh3g Idi1 Ifit2 Ift140 Igf1 Igfals Igip Igsf9b Il18bp Il2rg Ildr1 Immp2l Impa2 Inha Inka2 Inpp5j Ints6l Ipmk Iqgap2 Iqgap3
Iqsec1 Iqsec3 Irag1 Ireb2 Irf7 Irf8 Isca1 Isg20 ISOC2 Itga1 Itga6 Itpkb Itpripl2 Jade1 Jak2 Jam2 Jam3 Jarid2 Jcad Jpt2 Kazn Kbtbd13 Kcna10 Kcna7 Kcnab1
Kcnb1 Kcng4 Elk3 Kcnj15 Kcnj3 Kcnj8 Kcnn2 Kctd16 Kctd17 Kdr Khdrbs3 Khsrp KIAA0040 KIAA1549L Kif18b Kif26a Kif26b Kif2a Kirrel3 Kit Kitl Klhdc3 Klhdc4 Klhl23 Klhl33
Klhl34 Klhl4 Knop1 Knstrn Kpna4 Kptn Kras Krtdap Kyat1 Lactb2 Lama4 Lamb1 Lamc3 Lap3 Laptm4b Lasp1 Lcorl Ldb2 Ldhb Dld Lgals3bp Lgals9 Lgalsl Lgi1 Lgi2
Lgr4 Lgr6 Lhcgr Lhx6 Lifr Lig1 Lima1 Lmbr1 Lmnb1 Lmnb2 Lmo4 LOC728743 Lrch2 Lrrc14b Lrrc39 Lrrc40 Lrtm1 Lrtm2 Lsm11 Lsm14a Luzp1 Ly6g6d Lyn Lypd6 Lyrm9
Macir Macrod2 Magea4 Magi3 Magix Man2b2 Maneal Mansc1 Map2 Map2k6 Map3k1 Map3k5 Gck Mapk10 Mapk14 Mapk9 Marchf6 Masp1 Mastl Mcam Mccc1 Mchr1 Mcm2 Mcm5 Mcm6
Mdga1 Mdh1 Mdh2 Megf10 Melk Mest Metrn Mettl4 Mfng Mgat5 Mgll Mgst1 Mical2 Mims2 Mindy2 Mki67 Mlf1 Mlxipl Mmaa Mmd Mmrn2 Mmut Mpc1 Mpp2 Mpped2
Mrap Mreg Mrm1 Mrpl3 Mrs2 Msh2 Msh3 Msrb3 Mstn Mta3 Mtap Psap Mtcl2 Mtfp1 Mtfr1 Mtm1 Mtss1 Mtus1 Mvb12b Myadm Myef2 Myh2 Myh9 Myl3 Myl9
Myo1b Myo1d Myo7a Mzt1 Naa16 Nab1 Nadk2 Nav1 Ncald Ncoa7 Ndc80 Ndufa10 Ndufa9 Ndufaf1 Ndufaf4 Ndufaf7 Ndufs1 Ndufs2 Ndufs8 Ndufv1 Necab1 Nectin2 Nedd9 Nek4 Nek6
Neto2 Nexn Nfatc3 Nfia Nfyb Nhs Nhsl1 Nid1 Nid2 Nim1k Nipal3 Nlk Nmnat1 Nmnat2 Nnat Nod1 Arc Nos2 Nos3 Notch3 Npl Nppc Npy4r Nrep Nrp1
Nrp2 Nsun7 Nt5c1a Nt5dc2 Ntmt2 Ntn5 Nubpl Nudt3 Numb Nup210 Nus1 Nusap1 Nynrin Oip5 Olfml2b Opa1 Opcml Oplah Osbpl6 Osgepl1 Ostm1 Otoa Oxct1 P2ry1 P4ha2
Pakap Pald1 Palmd Papln Papola Parp1 Parp10 Parp14 Parp6 Pax7 Pbk Pcca Pcdh1 Pcdh12 Pcdh17 Pcgf5 Pcmtd1 Pcsk1 Pcsk6 Pde1c Pde4a Pdgfa Pdgfd Pdgfrb Pdha1
Pdhx Pdpr Pds5a Pds5b Pdzd2 Pdzd7 Pebp4 Pecam1 Pex11a Pgap1 Pgcka1 Pgm1 Pgm2l1 Phf21b Phkb Phldb2 Phyh Piezo1 Pif1 Pik3r6 Pitpnc1 Pkdcc Pkia Pkn2 Pla2g6
Pla2g7 Plaat1 Plbd1 Plcb1 Plcd4 Pld5 Plekhb2 Plekhg2 Plpp4 Pls3 Plxdc1 Plxnb1 Pmpca Pnpo Podxl Pogk Pola2 Polm Polq Polr3k Ppat Ppif Ppm1a Ppm1f Ppm1l
Ppm1n Ppp1cb Ppp1r16b Ppp1r1a Ppp2r1b Ppp3cb Ppp4r2 Prcp Prdm1 Prdm16 Prdx4 Prex2 Prim1 Prima1 Prkab2 Prkacb Prkar2a Prkca Prkce Prkcg Prkg1 Prr11 Prrx1 Psme1 Psme4
Ptgr2 Ptgr3 Ptk2 Ptma Ptpn11 Ptpn3 Ptprb Ptprk Ptprs Ptprz1 Purb Pwwp3a Pxdn Pygb Pygm Qrsl1 Qser1 Rab11fip2 Racgap1 Rai14 Ralb Rapgef3 Rapgef5 Rasgrp3 Rasl12
Raver2 Rbbp9 Rbpms Rcan2 Rcan3 Rcl1 Ret Rflnb Rgl1 Rgs4 Rgs5 Rgs8 Rgs9bp Rhbdl1 Rhobtb2 Rhoq Rhot2 Rmdn1 Rmi2 Rmnd1 Rnf11 Rnf125 Rnf157 Rnf170 Rnf212b
Rnf213 Robo1 Robo4 Rph3al Rps6ka1 Rps6ka2 Rrm2b Rtkn2 Rtn4r Rtp1 Rtp4 Ruvbl2 Rxfp2 Rxra Rxrg Ryr3 S1pr1 S1pr3 Sack1d Samd12 Samd5 Samd9l Sapcd2 Satb1 Sc5d
Scarb1 Scn4a Scn4b Scrn2 Scrn3 Sdc3 Sdha Sdhaf3 Sec61a2 Selenot Sema6a Sema6c Sema6d Sepsecs Septin1 Septin4 Septin8 Serpine2 Setd7 Sez6 Sez6l2 Sfrp2 Sfxn5 Sgpp1 Sh3bgrl
Sh3kbp1 Sh3tc2 She Shisa3 Shmt1 Shroom4 Siae Sipa1 Sipa1l1 Sipa1l2 Sirt3 Ska1 Skp2 Slc10a7 Slc15a5 Slc16a12 Slc16a13 Slc16a7 Slc1a3 Slc23a2 Slc24a3 Gda Slc25a19 Slc25a30 Slc25a32
Slc25a4 Slc25a40 Slc2a12 Slc2a3 Slc2a5 Slc30a9 Slc31a2 Slc38a4 Slc39a8 Slc41a3 Slc44a5 Slc45a3 Slc4a4 Slc5a3 Slc5a5 Slc6a2 Slco3a1 Sltm Smc4 Smc6 Smco1 Smco4 Smim10l1 Smox Smpdl3b
Smurf2 Snap29 Snph Snrpn Sntb1 Snx16 Snx18 Socs2 Sod2 Sorbs2 Sord Sorl1 Sos2 Sox6 Sox7 Sox8 Sparcl1 Spast Spata13 Spata6l Spmip4 Spon1 Sppl2a Spry4 Srgap1
Srgn Srpx2 Srr Srsf7 Ssu2 Ssx2ip St3gal1 St6galnac3 St8sia4 Stab1 Stard4 Steap3 Steap4 Stk10 Stk26 Stk38l Stradb Strbp Stxbp1 Stxbp4 Stxbp6 Styx Suclg1 Suclg2 Sult6b1
Svip Swap70 Syne2 Syngr1 Sypl1 Syt3 Syt9 Sytl2 Sytl4 Tab2 Tafa3 Tafa4 Tagln2 Tango6 Tarbp1 Tars3 Tatdn1 Tbc1d16 Tbc1d2b Tbc1d9b Tbkbp1 Tbxa2r Me1 Tcf19 Tcf7l2
Tcim Tdrkh Tdrp Tead1 Tecta Tek Tenm3 Tenm4 Polk Tet3 Tex2 Tfpi Tgfb1i1 Tgfbrap1 Thrsp Thsd4 Thy1 Tia1 Tiam1 Tie1 Tigar Timm21 Timm44 Tinag Tirap
Tjp1 Tlcd3a Tlcd3b Tlk1 Tln2 Tm4sf1 Tm6sf1 Tmc7 Tmc8 Tmcc1 Tmem123 Tmem132b Tmem132c Tmem143 Tmem170b Tmem184b Tmem185a Tmem204 Tmem255b Tmem260 Tmem266 Tmem267 Tmem268 Tmem45b Tmem64
Tmem65 Tmem94 Tmem98 Tmod3 Tmprss4 Tmtc2 Tmtc3 Tnfaip1 Tnfaip6 Tnfaip8l1 Tnfsf10 Tnk2 Tnnt3 Tnxb Togaram1 Top2a Tpgs2 Tph1 Tpk1 Tpm1 Tpm4 Tppp Tpx2 Trappc8 Trim10
Trim21 Trim56 Trim59 Trim67 Trip6 Trmt2b Trp53i11 Trpc3 Trpm6 Tsc22d2 Tshz2 Tspan12 Tspan14 Tspan2 Tspan6 Tst Ttc14 Ttf1 Ttll7 Ttn Tubb4a Tubd1 Tug1 Txlnb Uaca
Uba2 Uba6 Ubap1l Ubr5 Ubxn2a Uevld Uhmk1 Uhrf1 Ulbp1 Ulk2 Umad1 Unc13a Unc5b Ung Upf2 Uqcc1 Uqcrc1 Uqcrc2 Uqcrfs1 Ushbp1 Usp24 Usp37 Usp38 Usp45 Uts2b
Uts2r Vash1 Vasp Vav3 Vcam1 Vdac1 Vdac3 Vegfa Vps36 Vps41 Vsig2 Vtn Vwf Wars2 Wfikkn2 Whrn Wipf1 Wipf2 Wnt11 Wnt8b Wwp1 Xiap Xylt1 Yars1 Ybx2
Yeats2 Yes1 Ythdc2 Zbed4 Zbtb14 Zbtb18 Zbtb41 Zbtb7b Zc3hav1 Zc3hav1l Zdhhc2 Zfhx3 Zfhx4 Zfp148 Zfp2 Zfp24 Zfp354c Zfp366 Zfp367 Zfp41 Zfp423 Zfp532 Zfp57 Zfp608 Zfp609
Zfp62 Zfp629 Zfp652 Zfp654 Zfp661 Zfp664 Zfp691 Zfp710 Zfp750 Zfp91 Zfta Zhx1 Zmynd19 ZNF169 ZNF180 ZNF221 ZNF23 ZNF25 ZNF280B ZNF454 ZNF606 ZNF791 ZNG1A Zscan26 Zswim9
Zyg11a

Set: GSE160083,GSE160084 2 V 0 TAMOXIFEN MOUSE
Study: GSE160083, GSE160084
